Gene set: Tau-P301L Sorted Cell Types GSE93179 1
Species: Mus musculus
Database: Enrichr library RNAseq Automatic GEO Signatures Mouse
Study: GSE93179
Set type: genes differentially expressed between conditions of a GEO RNA-seq study

Up-regulated or higher (250):
Sgpl1, Vim, Naaa, Gm11225, Ccdc169, Vcan, Ubl3, Osgin2, Zfp1009, Zfp277, Slc24a2, Lpl, Gm13517, Pfkfb2, Gm14300, Il1rn, Thg1l, Csf1, Mtm1, Gm15515, Npffr1, Ugdh, Egfl6, Ago2, Axl,
Fam8a1, Samd14, Zfp53, Tmem154, Itih4, Fcrl6, Trim34a, Plekha1, Pfkfb3, Adam23, Actr3, Dtnb, Pdcd5, Mfsd8, Hnrnpll, Kcnt2, Rps2-ps10, Xylt1, Sh3gl2, Amz2, Tbata, Fam169a, Gm12661, Clec7a, Etnppl,
Gca, Rftn1, Cpd, St8sia6, Dynlt1c, Slc28a3, Slit2, Fn3krp, Galnt17, Kcnj2, Ceacam18, Nrp2, Pam, Aspa, Zfp729a, Agbl4, Rai14, Insr, Larp1b, Klhdc2, Wdr59, Cp, Spopl, Tmem80, AF529169,
Ctcfl, Samtor, Brpf1, Skap2, Mat2b, Gsap, Stx4a, Dph6, Bmp8b, Timm17a, Mylk, Ctnnb1, Rpl39-ps1, Garre1, Eif4ebp1, Nup155, Spry2, Zfp488, Bmpr1a, Rnft1, Slamf7, Ptprz1, Ctsh, Ntrk2, Cd99l2,
Egr1, Vcl, A630001G21Rik, Gvin4, Saal1, Malsu1, Zbtb26, Xpo6, AW822252, Cd83, Ddah1, Gm5444, Man2c1, Utp14a, Cxcl5, Scin, 4930523C07Rik, Fcgbpl1, Six6, Rfk, Lilrb4b, Reep3, Map3k1, Tubb2a, Ces5a,
Pcdh10, Psma1, Gask1a, Dpy19l4, Mthfsl, Lrp2bp, Zfp831, Pde7b, Rps7-ps3, Rabggtb, Gm10295, Egln3, Tmod3, Acad8, Tmem184c, Otud4, Cckar, Dtna, Tlr1, Nes, Nfxl1, Sass6, Zfp40, Tmem132d, Htr3b,
Myo7a, 4930529C04Rik, Erbb4, Capn6, Eva1c, Suv39h2, Chpt1, Adam19, Esrrg, Spp1, Srsf2, Pals1, Zfp965, Gm1972, Cadm1, Ccl4, Lipo3, Dcun1d1, Egf, Fgr, Egr2, Mrps25, Arhgap24, Oprm1, Fhl1,
Slc2a10, Apoe, Rbpj, Zfp758, Wtap, Mef2a, Cmah, Cd300lb, Chst2, Lnpk, Igf2bp2, Cd9, Ell2, Trpm6, Igf1, Tc2n, Amy1, Arih1, Dnm1l, Gm9903, Eps15, Gm14391, Vps54, Sh3bgrl, Slc44a1,
Otud1, mt-Co2, Snrk, Tmem266, E2f5, Znrf1, Spag5, Myo5a, Prtg, Gm4034, B3galt2, Gpr65, Nlgn1, Dhx16, Clec4e, Gm12507, Cd200, Crp, Dram2, Rora, Fhl3, Dlgap1, Zdhhc13, Slc72a1, Arpc3,
Dclre1b, Ahdc1, Zfp808, Trip4, Coro1c, Itgax, Fam107a, Gvin2, Slc2a2, Gm5464, Trps1, Relch, Ptp4a1, Mtmr12, Ccl3, Rhobtb1, D3Ertd751e, Mc1r, Gbp6, Gm5766, Trim9, Klhl32, Ahnak2, Lilrb4a, Mettl28

Down-regulated or lower (250):
4930579G24Rik, Abcb9, Abcc9, Abhd14b, Acp3, Actn1, Adap2, Afmid, Aire, Anks6, Ap1s3, Arid3a, Arl6ip4, Atg13, Atp6v0a2, Aup1, AY074887, Bank1, Baz1b, Bcas1, Bend5, Brd9, Btbd19, Bysl, C5ar1,
Calb1, Camk2n1, Capn15, Capzb, Card9, Cbfa2t3, Cbx6, Ccdc162, Ccdc191, Cd37, Cdc42ep4, Cdh23, Cemip2, Cep131, Cep57, Cherp, Clcf1, Cmya5, Col6a3, Cst3, Ctnna3, D7Ertd443e, D830030K20Rik, Dbf4, Ddx23,
Dip2c, Disc1, Dync1h1, E2f7, Ecscr, Eif3d, Elp6, Esp6, Erf, Etfb, Fam193b, Fam219b, Fam3a, Fbxl19, Fbxo43, Fmnl3, Fsaf1, Fscn1, Ftsj3, Galntl6, Gcm1, Glrx3, Gm10110, Gm10251, Gm10277,
Gm12792, Gm13423, Gm15823, Gm17082, Gm19931, Gm2244, Gm28035, Gm28439, Gm4925, Gm5281, Gm5446, Gm5987, Gm7609, Gm9443, Gm9521, Gm9531, Gmppb, Gpr183, H2-T13, Haspin, Hdac5, Hmg20b, Hmgb1-ps6, Hmgxb4, Hsd17b8,
Hsf2bp, Il17f, Ints1, Irgm2, Jak3, Khdrbs3, Kif21b, Klc2, Klf9, Klhl41, Knl1, Ksr1, Larp7-ps, Lars2, Layn, Ldlrad4, Llph-ps2, Lrp1, Lrrc17, Lrrc47, LTO1, Map1a, Map4k4, Mepce, Mettl1,
Midn, Mlph, Mlxipl, Mmel1, Mme, Mnat1, Mprip, Mrpl38, Ms4a20, Mtch1, Myg1, Myo18b, NAT6, Nbeal2, Nckap5l, Ncor2, Ndufv3, Nectin4, Nme7, Nmral1, Nrm, Numa1, Nynrin, Odad1, Olfml2b,
Olfml3, Orai1, Orai3, Palld, Pcnx3, Pex26, Pfdn5, Plcg1, Plekhg2, Pmf1, Polr1g, Ppp4r1l-ps, Ppp6r1, Mbp, Prkcz2, Prmt1, Prmt2ip, Prr12, Prr14, Prrc2a, Psg23, Ptger1, Rab34, Rab3il1, Rad9a,
Rfng, Rnasek, Rnf214, Rogdi, RP23-434H18.4, RP23-61O11.12, Rusc1, Safb2, Sec61a1, Selplg, Sema4g, Semp2l1, Sh3glb2, Slc25a45, Slc2a5, Smdt1, Smtnl2, Smu1, Sobp, Sox4, Stab1, Stk16, Taf1, Tchp, Tecr,
Tepsin, Tgfb1, Tgm2, Thoc5, Tiam1, Tigd3, Timm22, Timmdc1, Tjp2, Tle3, Tmem101, Tmem231, Tmem234, Tmem52b, Tmem82, Tnrc18, Toe1, Tpcn1, Tpm3-rs7, Triml2, Trio, Trpt1, Ttc28, Tulp1, Twf2,
Ubc, Uevld, Upk1b, Usp2, Usp35, Usp36, Usp42, Vipr1, Vps25, Vps52, Vsig10, Zc3h10, Zc3h7b, Zfp280d, Zfp385a, Zfp467, Zfp607b, Zfp658, Zfp691, Zfp710, Zfp93, Zfp941, Zgpat, Znhit3, Zrsr2-ps1
